Organism: Homo sapiens
Source: Enrichr library LINCS L1000 Chem Pert
Set type: genes differentially expressed after treatment with a drug or compound
Resource: https://clue.io/

Up-regulated or higher (14):
- CHCHD7 (coiled-coil-helix-coiled-coil-helix domain containing 7)
- DIPK2B (divergent protein kinase domain 2B)
- ITGB2 (integrin subunit beta 2)
- IMPG1 (interphotoreceptor matrix proteoglycan 1)
- H3C11 (H3 clustered histone 11)
- NR1I2 (nuclear receptor subfamily 1 group I member 2)
- DTNB (dystrobrevin beta)
- CLPP (caseinolytic mitochondrial matrix peptidase proteolytic subunit)
- CYP2A7 (cytochrome P450 family 2 subfamily A member 7)
- CXCL2 (C-X-C motif chemokine ligand 2)
- CEP104 (centrosomal protein 104)
- ELF5 (E74 like ETS transcription factor 5)
- GM2A (ganglioside GM2 activator)
- DECR2 (2,4-dienoyl-CoA reductase 2)

Down-regulated or lower (34):
ABCA1, ACAA2, ADAM17, ADM, ADRA1A, ADSS2, ALOX5AP, ARSD, ASRGL1, BCL6, BECN1, BTBD3, CASP2, CCDC81, CETN1, CHEK1, COPZ1, CTAGE1, DUT, FZR1, HNRNPA3, IL17RC, IL27RA, KHDC4, MTCL1,
PIN1, REX1BD, RGS10, SLC25A13, TEX264, TM4SF1, TMCO1, WDR83OS, ZNF132

Set: CPD001 MCF7 6H-ketanserin tartrate hydrate-10.0
